Organism: Mus musculus
Source: Enrichr library HDSigDB Mouse 2021
Set type: gene signatures collected for Huntington's disease research
Resource: https://www.hdinhd.org/

Genes (29):
Plcd3, Tm4sf4, Asphd2, Krt18, Hes1, Plk3, Tesc, Gadd45b, Mycn, Lgals3, Gch1, Bdh1, Fos, A4galt, Dgkh, Orm1, Kif26b, Gjb5, Kif26a, Tmem51, Tm4sf1, Cfap53, Pnoc, Pi16, Id1,
Rbp4, Serpine1, Btg2, Bmp2

Gene set: Genes Down-Regulated In PC12 Htt-Q74 Vs PC12 Htt-Q23 Upon 36 H Of Induction PMID28499347
Study: PMID:28499347
